# AE-38-EW82_1uM

Organism: Homo sapiens
Source: Harmonizome dataset NIBR DRUG-seq U2OS MoA Box Gene Expression Profiles
Set type: drug perturbation
Association: gene-drug perturbation associations by differential expression of gene following drug perturbation
Measurement: gene expression by RNA-seq

Dose=1uM (Novartis)

Increased expression (1):
MYL6
